LJP009 PC3 24H-dasatinib-0.04
Homo sapiens, Enrichr library LINCS L1000 Chem Pert

Set type: genes differentially expressed after treatment with a drug or compound
Resource: https://clue.io/

Up-regulated or higher (75):
- ABCC3 (ATP binding cassette subfamily C member 3)
- ACTG2 (actin gamma 2, smooth muscle)
- AGR2 (anterior gradient 2, protein disulphide isomerase family member)
- AKR1B10 (aldo-keto reductase family 1 member B10)
- ANK3 (ankyrin 3)
- APOD (apolipoprotein D)
- ATP9A (ATPase phospholipid transporting 9A)
- AUTS2 (activator of transcription and developmental regulator AUTS2)
- BCHE (butyrylcholinesterase)
- BLNK (B cell linker)
- CD163 (CD163 molecule)
- CD52 (CD52 molecule)
- CEACAM5 (CEA cell adhesion molecule 5)
- CEACAM6 (CEA cell adhesion molecule 6)
- CES1 (carboxylesterase 1)
- COL4A5 (collagen type IV alpha 5 chain)
- COL6A1 (collagen type VI alpha 1 chain)
- COLEC12 (collectin subfamily member 12)
- CST3 (cystatin C)
- DUSP4 (dual specificity phosphatase 4)
- DYNLT3 (dynein light chain Tctex-type 3)
- EHD3 (EH domain containing 3)
- ELF3 (E74 like ETS transcription factor 3)
- ERBB2 (erb-b2 receptor tyrosine kinase 2)
- ETV1 (ETS variant transcription factor 1)
- FABP1 (fatty acid binding protein 1)
- FCGBP (Fc gamma binding protein)
- GOLGA8A (golgin A8 family member A)
- GPX2 (glutathione peroxidase 2)
- HNMT (histamine N-methyltransferase)
- IFITM1 (interferon induced transmembrane protein 1)
- IQGAP2 (IQ motif containing GTPase activating protein 2)
- ITPKB (inositol-trisphosphate 3-kinase B)
- KCND3 (potassium voltage-gated channel subfamily D member 3)
- KRT18 (keratin 18)
- KRT20 (keratin 20)
- KRT8 (keratin 8)
- LAMB1 (laminin subunit beta 1)
- LGALS3BP (galectin 3 binding protein)
- LGALS4 (galectin 4)
- MAOA (monoamine oxidase A)
- MAP7 (microtubule associated protein 7)
- MBP (myelin basic protein)
- MINDY1 (MINDY lysine 48 deubiquitinase 1)
- MUC5B (mucin 5B, oligomeric mucus/gel-forming)
- MYO5C (myosin VC)
- PDGFRA (platelet derived growth factor receptor alpha)
- PDLIM5 (PDZ and LIM domain 5)
- PEG3 (paternally expressed 3)
- PERP (p53 apoptosis effector related to PMP22)
- PFKL (phosphofructokinase, liver type)
- PLEKHB1 (pleckstrin homology domain containing B1)
- PMP22 (peripheral myelin protein 22)
- POU2AF1 (POU class 2 homeobox associating factor 1)
- PRKACB (protein kinase cAMP-activated catalytic subunit beta)
- PRSS2 (serine protease 2)
- PTGDS (prostaglandin D2 synthase)
- RGS1 (regulator of G protein signaling 1)
- S100P (S100 calcium binding protein P)
- SCNN1A (sodium channel epithelial 1 subunit alpha)
- SEL1L3 (SEL1L family member 3)
- SELENOP (selenoprotein P)
- SIK1 (salt inducible kinase 1)
- SLC39A8 (solute carrier family 39 member 8)
- SLCO2B1 (solute carrier organic anion transporter family member 2B1)
- SPOCK2 (SPARC (osteonectin), cwcv and kazal like domains proteoglycan 2)
- STK39 (serine/threonine kinase 39)
- TCN1 (transcobalamin 1)
- TF (transferrin)
- TSPAN13 (tetraspanin 13)
- TSPAN8 (tetraspanin 8)
- TTC3 (tetratricopeptide repeat domain 3)
- TXNIP (thioredoxin interacting protein)
- VDAC1 (voltage dependent anion channel 1)
- ZBTB38 (zinc finger and BTB domain containing 38)

Down-regulated or lower (29):
STMN1, TBL1XR1, NEK2, LOC100505650, HACD3, NPY1R, PRC1, HMGCS1, BAZ1A, FOSL1, CCNB2, CEP55, G0S2, EIF5A, SMURF2, ALDH1A2, MAD2L1, PSPH, SORD, DTL, POLG2, ECT2, GAL, C6orf62, ASPM,
IGFBP3, SERPINE2, MAPKAPK3, POLE2
